Organism: Homo sapiens
Source: Harmonizome dataset LINCS L1000 CMAP Signatures of Differentially Expressed Genes for Small Molecules
Set type: small molecule perturbation
Association: gene-small molecule associations by differential expression of gene following small molecule perturbation
Measurement: gene expression by L1000 assay

Increased expression (102):
- G0S2 (G0/G1 switch 2)
- CXCL2 (C-X-C motif chemokine ligand 2)
- KLF9 (KLF transcription factor 9)
- GREM1 (gremlin 1, DAN family BMP antagonist)
- MYO6 (myosin VI)
- KCNK1 (potassium two pore domain channel subfamily K member 1)
- ISG20 (interferon stimulated exonuclease gene 20)
- FEZ1 (fasciculation and elongation protein zeta 1)
- UPP1 (uridine phosphorylase 1)
- CCNG2 (cyclin G2)
- ZC3H12A (zinc finger CCCH-type containing 12A)
- SLC7A11 (solute carrier family 7 member 11)
- TPBG (trophoblast glycoprotein)
- BIRC3 (baculoviral IAP repeat containing 3)
- SAT1 (spermidine/spermine N1-acetyltransferase 1)
- CD55 (CD55 molecule (Cromer blood group))
- IL1A (interleukin 1 alpha)
- DNAJB9 (DnaJ heat shock protein family (Hsp40) member B9)
- CXCL6 (C-X-C motif chemokine ligand 6)
- AKAP13 (A-kinase anchoring protein 13)
- SCD5 (stearoyl-CoA desaturase 5)
- CXCL3 (C-X-C motif chemokine ligand 3)
- NIBAN1 (niban apoptosis regulator 1)
- CHIC2 (cysteine rich hydrophobic domain 2)
- CBLB (Cbl proto-oncogene B)
- PMAIP1 (phorbol-12-myristate-13-acetate-induced protein 1)
- IL6 (interleukin 6)
- CTH (cystathionine gamma-lyase)
- MMP7 (matrix metallopeptidase 7)
- MAFF (MAF bZIP transcription factor F)
- WDR45 (WD repeat domain 45)
- ARHGEF2 (Rho/Rac guanine nucleotide exchange factor 2)
- PSEN1 (presenilin 1)
- PLAU (plasminogen activator, urokinase)
- PCK2 (phosphoenolpyruvate carboxykinase 2, mitochondrial)
- ASNS (asparagine synthetase (glutamine-hydrolyzing))
- MDK (midkine)
- TNFAIP3 (TNF alpha induced protein 3)
- CLDND1 (claudin domain containing 1)
- MFAP2 (microfibril associated protein 2)
- VEGFA (vascular endothelial growth factor A)
- PTPN12 (protein tyrosine phosphatase non-receptor type 12)
- TP53BP2 (tumor protein p53 binding protein 2)
- CXCL8 (C-X-C motif chemokine ligand 8)
- IER5 (immediate early response 5)
- DUSP6 (dual specificity phosphatase 6)
- S100P (S100 calcium binding protein P)
- TNFAIP6 (TNF alpha induced protein 6)
- NPC1 (NPC intracellular cholesterol transporter 1)
- ICAM1 (intercellular adhesion molecule 1)
- CDKN1A (cyclin dependent kinase inhibitor 1A)
- CHAC1 (ChaC glutathione specific gamma-glutamylcyclotransferase 1)
- DUSP5 (dual specificity phosphatase 5)
- KRT6B (keratin 6B)
- TNFAIP2 (TNF alpha induced protein 2)
- MPPED2 (metallophosphoesterase domain containing 2)
- TRIB3 (tribbles pseudokinase 3)
- KLHL24 (kelch like family member 24)
- HERPUD1 (homocysteine inducible ER protein with ubiquitin like domain 1)
- CXCL5 (C-X-C motif chemokine ligand 5)
- DDIT4 (DNA damage inducible transcript 4)
- HBP1 (HMG-box transcription factor 1)
- BCL2A1 (BCL2 related protein A1)
- TNIP1 (TNFAIP3 interacting protein 1)
- CX3CL1 (C-X3-C motif chemokine ligand 1)
- VCAM1 (vascular cell adhesion molecule 1)
- BTG3 (BTG anti-proliferation factor 3)
- SOD2 (superoxide dismutase 2)
- DSC2 (desmocollin 2)
- NAMPT (nicotinamide phosphoribosyltransferase)
- FXYD6 (FXYD domain containing ion transport regulator 6)
- FOXO3 (forkhead box O3)
- MAP1LC3B (microtubule associated protein 1 light chain 3 beta)
- HMOX1 (heme oxygenase 1)
- DDIT3 (DNA damage inducible transcript 3)
- MXI1 (MAX interactor 1, dimerization protein)
- PTGS2 (prostaglandin-endoperoxide synthase 2)
- LARP6 (La ribonucleoprotein 6, translational regulator)
- CEBPG (CCAAT enhancer binding protein gamma)
- NFKBIA (NFKB inhibitor alpha)
- H1-0 (H1.0 linker histone)
- PNRC1 (proline rich nuclear receptor coactivator 1)
- HSPA13 (heat shock protein family A (Hsp70) member 13)
- MAP4K4 (mitogen-activated protein kinase kinase kinase kinase 4)
- CCL20 (C-C motif chemokine ligand 20)
- PLAT (plasminogen activator, tissue type)
- BTG1 (BTG anti-proliferation factor 1)
- SELE (selectin E)
- IL1B (interleukin 1 beta)
- LIF (LIF interleukin 6 family cytokine)
- RELB (RELB proto-oncogene, NF-kB subunit)
- SLC3A2 (solute carrier family 3 member 2)
- IFI27 (interferon alpha inducible protein 27)
- LAMB3 (laminin subunit beta 3)
- MMP1 (matrix metallopeptidase 1)
- NDRG1 (N-myc downstream regulated 1)
- CNIH4 (cornichon family member 4)
- AREG (amphiregulin)
- INPP4B (inositol polyphosphate-4-phosphatase type II B)
- CXCL1 (C-X-C motif chemokine ligand 1)
- VGLL4 (vestigial like family member 4)
- PDGFA (platelet derived growth factor subunit A)

Decreased expression (55):
TXNDC9, HSPH1, FASN, UTP14A, SFPQ, HMGCS1, HSD11B1, TSPAN8, HSPD1, HNRNPA0, EIF5, RHOB, PNN, MCAM, SRSF7, MTCL1, EHD3, RRP1B, EFEMP1, KIF20A, FARSA, PRUNE2, CLU, DICER1, TBC1D4,
RRP12, MAGEA3, BCLAF1, B3GNT1, SYBU, IMPDH2, SKP2, HSPA8, NRN1, CCND1, 1060P11.3, IGLL1, GATA2, MATN2, CDC25A, MAF, QDPR, HOXA10, SLC25A15, SERBP1, DNAJA1, RANBP6, SET, NOP16, ABLIM1,
NOLC1, MSMO1, TSLIG3A, SORD, OLFM1

Gene list: BRD-A15079084_phorbol-12-myristate-13-acetate (PMA)_PC3_6.0_h_10.0_um
